# methyl-hydantoin

Organism: Homo sapiens
Source: Harmonizome dataset LINCS L1000 CMAP Chemical Perturbation Consensus Signatures
Set type: small molecule perturbation
Association: gene-small molecule associations by differential expression of gene following small molecule perturbation
Measurement: gene expression by L1000 assay

Increased expression (7):
- EPHB2 (EPH receptor B2)
- CDC42 (cell division cycle 42)
- KLHDC2 (kelch domain containing 2)
- MAP7 (microtubule associated protein 7)
- GHR (growth hormone receptor)
- RBKS (ribokinase)
- RAB27A (RAB27A, member RAS oncogene family)
